Gene list: AF-60-GR11_0.1uM
Species: Homo sapiens
Database: Harmonizome dataset NIBR DRUG-seq U2OS MoA Box Gene Expression Profiles
Description: Dose=0.1uM, 4-(4-Benzylphenylamino)-6-(2-morpholinoethylamino)-1,7-naphthyridine-3-carbonitrile, Tpl-2/Cot (MAP3K8) Kinase Inhibitors targeting MAP3K8 (Novartis, 11496376)
Link: https://pubchem.ncbi.nlm.nih.gov/compound/11496376
Set type: drug perturbation
Association: gene-drug perturbation associations by differential expression of gene following drug perturbation
Measurement: gene expression by RNA-seq

Increased expression (5):
- RPL32 (ribosomal protein L32)
- PPDPF (pancreatic progenitor cell differentiation and proliferation factor)
- MRPL52 (mitochondrial ribosomal protein L52)
- EIF3B (eukaryotic translation initiation factor 3 subunit B)
- MYL12B (myosin light chain 12B)

Decreased expression (2):
ANAPC11, COQ10B
